Silenced gene: HSD17B12
Species: Homo sapiens
Database: CM4AI KOLF21J CRISPRi Gene Perturbation Atlas, Harmonizome

Up-regulated genes (71):
PCBP4 SATB2 SLC25A40 NEFH H6PD BNIP3 PMS2 MAN1C1 C2orf42 ATP23 CRYBA1 IL1RAPL2 ATG2A PHEX ZNF699 RRAGB ERVH48-1 S100A10 RPGRIP1 SPP1 PTBP1 MAP2 VWC2 CCDC39 ZNF557
EPHA8 CELF4 KISS1R ZSCAN22 SACK1H ZBTB4 NDUFB10 SLC16A7 TMF1 ZSWIM8 CXXC4 CNGA1 IFNGR1 GFRA1 FGF19 ZFR2 PICK1 ATP6V1E2 MTMR8 BRD10 PHF2 HBEGF SRR SYNE4 NAA40
SAXO2 GPR139 NUP107 PKD2 ZNF736 SH2D2A CFAP57 PIGV DENND1B SCN4B PCDHB5 G0S2 SUSD6 TPK1 ARSJ RERE ARMH1 IGF2BP1 HLA-F ANKFN1 ZNF687
